Organism: Homo sapiens
Source: Enrichr library LINCS L1000 Chem Pert
Set type: genes differentially expressed after treatment with a drug or compound
Resource: https://clue.io/

Up-regulated or higher (143):
AASS, ABCA4, ABCC6, ACD, ACSF2, ALDH6A1, ANK1, AP2B1, ARHGEF12, ARMC6, ATP1B1, CD320, CDC42EP1, CDK18, CEP76, CLEC10A, CMAS, CNOT1, CNPPD1, COL4A3, COPS7B, COPS8, CPD, CRYGB, CRYGC,
CXCR5, CYP2A7P1, CYP2E1, DGCR6L, DNMT1, DTNA, DUSP7, DYNC1LI2, EID1, EIF3M, EPM2A, FASTKD5, FERMT2, FLJ42627, FOXM1, GART, HAVCR1, HSPA13, HUNK, HUS1, IDUA, IGFALS, IGHMBP2, IL27RA, IMPG1,
IREB2, ITCH, ITGB1BP1, ITM2B, ITPR1, ITSN1, KAT8, KATNA1, KCND3, KCNF1, KCNJ5, KCNK7, KDM4A, KIAA0894, KIF18B, LAP3, LIMCH1, LMX1B, LRTM1, MAPK14, MARCKS, MARS1, MATCAP2, MOCS2, NEMP1,
NOP14-AS1, NPEPL1, NPHP4, NPHS1, NPHS2, NPM1, NPM3, NPTN, NR0B1, NR0B2, NRG1, NRXN2, OGT, PATJ, PAX4, PCBD1, PCNA, PDE4DIP, PHC1, PHKA1, PKLR, PLCE1, PLEKHH3, POLR2B, PPFIBP2,
PPIA, PRKCH, PRPF4, PRR14, PSG3, PTMA, RBKS, RBM34, REEP4, RNMT, RPA1, RPAIN, RREB1, SFRP1, SIGLEC8, SMYD3, SNX11, SPICE1, SYNRG, TAB2, TAF9B, TAFAZZIN, TANK, TAPBPL, TEAD3,
TIMP3, TJAP1, TLE4, TNFRSF9, TPSB2, UBAP2L, UBR7, UGDH, USP15, WNT7A, WSB1, WSB2, YIPF1, YME1L1, ZWILCH, ZWINT, ZXDB, ZXDC

Down-regulated or lower (70):
- ABHD5 (abhydrolase domain containing 5, lysophosphatidic acid acyltransferase)
- ADAMTS9 (ADAM metallopeptidase with thrombospondin type 1 motif 9)
- ADCY2 (adenylate cyclase 2)
- AKR1C1 (aldo-keto reductase family 1 member C1)
- ALPK3 (alpha kinase 3)
- AP1S2 (adaptor related protein complex 1 subunit sigma 2)
- AP3S2 (adaptor related protein complex 3 subunit sigma 2)
- APEH (acylaminoacyl-peptide hydrolase)
- ARHGAP25 (Rho GTPase activating protein 25)
- ARMCX6 (armadillo repeat containing X-linked 6)
- ARMH3 (armadillo like helical domain containing 3)
- ARPP19 (cAMP regulated phosphoprotein 19)
- ARRB2 (arrestin beta 2)
- ARTN (artemin)
- ASAP3 (ArfGAP with SH3 domain, ankyrin repeat and PH domain 3)
- ATG3 (autophagy related 3)
- ATP4A (ATPase H+/K+ transporting subunit alpha)
- ATP6V0E1 (ATPase H+ transporting V0 subunit e1)
- ATXN7L1 (ataxin 7 like 1)
- B4GALT3 (beta-1,4-galactosyltransferase 3)
- BABAM2 (BRISC and BRCA1 A complex member 2)
- C6orf62 (chromosome 6 open reading frame 62)
- CACNA1I (calcium voltage-gated channel subunit alpha1 I)
- CACNB1 (calcium voltage-gated channel auxiliary subunit beta 1)
- CAPRIN2 (caprin family member 2)
- CD6 (CD6 molecule)
- CD7 (CD7 molecule)
- CDK1 (cyclin dependent kinase 1)
- CDK5RAP3 (CDK5 regulatory subunit associated protein 3)
- CEP135 (centrosomal protein 135)
- CLDN7 (claudin 7)
- CORO2B (coronin 2B)
- CPS1 (carbamoyl-phosphate synthase 1)
- CPS1-IT1 (CPS1 intronic transcript 1)
- CYP17A1 (cytochrome P450 family 17 subfamily A member 1)
- CYP2A7 (cytochrome P450 family 2 subfamily A member 7)
- DENR (density regulated re-initiation and release factor)
- DEPDC1 (DEP domain containing 1)
- DEPDC5 (DEP domain containing 5, GATOR1 subcomplex subunit)
- DHRS2 (dehydrogenase/reductase 2)
- DICER1 (dicer 1, ribonuclease III)
- DNAL4 (dynein axonemal light chain 4)
- DSCR4 (Down syndrome critical region 4)
- DSG2 (desmoglein 2)
- EGR4 (early growth response 4)
- EHMT1 (euchromatic histone lysine methyltransferase 1)
- EPB41L1 (erythrocyte membrane protein band 4.1 like 1)
- ERG (ETS transcription factor ERG)
- ESRRA (estrogen related receptor alpha)
- FAM120A (family with sequence similarity 120 member A)
- FGFR2 (fibroblast growth factor receptor 2)
- FN1 (fibronectin 1)
- FXYD5 (FXYD domain containing ion transport regulator 5)
- GABRA4 (gamma-aminobutyric acid type A receptor subunit alpha4)
- GFPT1 (glutamine--fructose-6-phosphate transaminase 1)
- GP2 (glycoprotein 2)
- GULP1 (GULP PTB domain containing engulfment adaptor 1)
- HCG4 (HLA complex group 4)
- HSD17B12 (hydroxysteroid 17-beta dehydrogenase 12)
- ILK (integrin linked kinase)
- KCNJ5 (potassium inwardly rectifying channel subfamily J member 5)
- PRB1 (proline rich protein BstNI subfamily 1)
- PUM2 (pumilio RNA binding family member 2)
- PVRIG (PVR related immunoglobulin domain containing)
- REX1BD (required for excision 1-B domain containing)
- RITA1 (RBPJ interacting and tubulin associated 1)
- SSBP2 (single stranded DNA binding protein 2)
- ST3GAL5 (ST3 beta-galactoside alpha-2,3-sialyltransferase 5)
- VPS28 (VPS28 subunit of ESCRT-I)
- XK (X-linked Kx blood group antigen, Kell and VPS13A binding protein)

Gene set: CPC002 HA1E 24H-medrysone-10.0
